Set: Mediator Subunit Med23 Inflammatory GSE137457 1
Species: Mus musculus
Database: Enrichr library RNAseq Automatic GEO Signatures Mouse
Study: GSE137457
Set type: genes differentially expressed between conditions of a GEO RNA-seq study

Up-regulated or higher (250):
Arhgef10, Rgn, Gsto1, Nr1i3, Ascc2, Hpd, Tpt1, Abca8b, Asxl2, Tacc2, Blnk, Zc3h12c, Cpeb2, P4ha2, Klf9, Eif4ebp1, Cct7, Slc39a11, Kif3a, Uchl3, Abcc4, C9orf72, Agap1, Src, Hyal1,
Ptprg, Matn2, Stradb, Ghitm, Smim13, Pxmp2, Sft2d2, Cyb5r1, Spg21, Zfhx3, Cdr2, Acot6, Esd, Zbtb20, Chrnb1, Larp1b, Trak2, Prr13, Tbc1d31, AW549877, Sh3bp5l, Abcc12, Slc25a24, Slc39a6, Nr1i2,
Aloxe3, Gstm6, Ppm1k, Crot, Golm2, Tec, Arhgef2, Gulo, Mapk4, Gas6, Sbf1, Calcoco1, Cdkn1b, Ermp1, Nr1d2, Tmem231, Ypel5, Dthd1, Serpinb9g, Ar, Ccpg1, Glo1, Mtpn, Lpin3, Foxred2,
Cth, Abcc2, Rala, Nin, Tenm4, Gng5, Rorc, Ctns, Commd1, Mospd1, Gid4, Slco1b2, Zfp346, Ccp110, Enah, Nr2c2, Csn3, Ntrk2, Gars1, Bbc3, Lonp1, Klhl24, Sh2d6, Kitl, Eda2r,
Asns, Ahnak2, Gm8797, Lmbrd1, Commd6, Maoa, Elovl7, Suclg2, Peg3, Tbl1x, Nucleolin, Cul9, Reep5, Slc6a12, Large1, Dhrs7l, Arfgef1, Camk1, Zfp385b, Syde1, Dennd11, Tspan12, Nrip1, Serf1, Fads3,
Rin1, Cstb, Snai2, Hax1, Jmy, Tef, Ypel3, Slc41a3, Syne2, Auh, Inhbc, Pik3cb, Akr1c6, P2rx5, Afdn, Npm1, Vmn2r3, Pam, Crym, Osbpl9, Fam171b, Rab11fip5, Zwint, Fbxo32, Cln8,
Plekhn1, Thsd7a, Mfsd1, Flnc, Exosc5, Akr1b7, Entpd2, Rtn4, Pmm1, Gm14506, Prxl2c, Clcn3, Pdgfc, Spire1, Prlr, Anxa3, Ccn4, S100a11, Abca8a, Pi4k2b, Foxo3, Slc3a2, Psme4, Antxr2, Rmnd5a,
Xkr9, Kif3c, Met, Pwwp2b, Tnfrsf23, Soat2, DUSP13, Serpinb6a, Pate14, Aqp9, Myc, Lhfpl2, Cdk19, Ifrd1, Pim1, Aldh1l2, Apool, Tyro3, Nupr1, Serinc1, Wfs1, Gab2, Slc38a10, A1bg, Acadm,
Acot5, Tmem234, Cyp4f15, Ubald2, Rgs7, Jade1, Tnfrsf22, Ampd3, Nyx, Gtpbp2, Slc22a1, Grb10, Niban1, Rnase4, Amigo1, Trim46, Bmp6, Atp13a4, Zan, Mfge8, Ly96, Csgalnact2, Zfp874a, Faf1, Zfp180,
Ddi2, Atosa, Cyp1a2, Kcnt2, Ap1ar, Gm4952, Bckdha, Ccdc47, Rplp0, Slc26a1, Apmap, Riok3, Xdh, Jazf1, Slc6a9, Ypel2, Yod1, Pdzrn3, Ube2e2, Epg5, Sec63, Slc25a33, Zfp945, Rpl22l1, Epb41l1

Down-regulated or lower (250):
2010003K11Rik, 2810021J22Rik, 2810459M11Rik, Acer2, Ackr5, Acp5, Actb, Actg1, Actn4, Adh1, Agap2, Agt, Alpl, Amotl2, Ankrd27, Apoa5, Aqp1, Arf2, Arg1, Arhgap36, Ate1, Bcat2, Bmyc, C1ql3, C1qtnf1,
Card6, Cbr1, Cbx4, Cbx8, Ccdc134, Ccdc149, Ccdc51, Ccdc71l, Cd248, Cdk2ap2, Ces3b, Chst13, Cldn14, Clec4g, Cog8, Col20a1, Coq3, Creld2, Cryl1, Cstf3, Ctnnbip1, Ctps2, Cyp4b1, Cyp51, Dcbld1,
Ddx39b, Dgkz, Dhcr7, Dll4, Dna2, Dnajc11, Dnhd1, Dock1, Dok3, Dpy19l1, Dqx1, Dtx4, Eef1akmt1, Egfl7, Egr1, Ehd3, Eng, Entrep3, Esam, Espnl, Exoc3l, Exosc10, Fam114a1, Fam167b, Fam174b,
Fcgr2b, Fdxr, Fez2, Fgfr4, Flt4, Fmo4, Foxa3, Ftcd, Gale, Gdf10, Glb1l, Gm13123, Gm13292, Gm20518, Gm21983, Gm8730, Gm9625, Gmppb, Golt1a, Gpam, Gpt2, Gstp2, Gtf2f1, H1f0, H2ax,
Haus8, Herpud1, Hjurp, Hmgxb4, Hnf1a, Hsd17b7, Id1, Id2, Idh3a, Idi1, Ier2, Igsf8, Impg2, Ino80b, Isca1, Isg20, Itih5, Kctd7, Kdr, Klhl25, Krt8, Ldlr, Leo1, Lgmn, Mavs,
Med28, Mmp14, Mmp24, Mmp7, Mov10, Mppe1, Mrm2, Mrps31, Msrb2, Mtif3, Mup12, Mup14, Mup17, Mup3, Mup7, Mup8, Mvd, Mvk, Myo7a, Myrf, Nab2, Nat8f4, Nfya, Nherf2, Nid1,
Nipal1, Nlrx1, Nmnat3, Nos3, Nphp3, Nr2c2ap, Nr2f6, Nrg4, Nsmf, Nt5m, Ntn4, Oit3, Id3, Orai1, Parp10, Pars2, Pcyt2, Pgp, Pidd1, Pik3c2b, Pim2, Pla1a, Plin2, Plppr2, Plscr1,
Pofut4, Pomgnt2, Ppcs, Ppl, Ppp1r21, Ppp2r1a, Pqbp1, Prmt9, Prrc1, Pspc1, Ptp4a3, Ptprb, R3hcc1, Rffl, Rhbdl1, Rhoc, Rilp, Rnpep, Rpp25l, Rps4l, Rps6kl1, Rraga, Rxrg, Sec23b, Sema6b,
Septin9, Sertad1, Setd4, Sf3a1, Sgsm1, Shf, Sipa1, Six5, Mup1, Slc27a3, Slc45a3, Slc66a2, Smap2, Smoc1, Sox18, Spatc1l, Specc1, Spns2, Sptbn1, Stab2, Stom, Sult1a1, Supt7l, Synpo, Syvn1,
Tab1, Tbccd1, Tbx2, Tex2, Thap3, Thnsl1, Ticam1, Timeless, Tmem125, Tmem41a, Tmem71, Tomm40, Tpi1, Trmt2a, Tsku, Tspan9, Tssc4, Ttc41, Txndc11, Uap1, Unc119b, Utp14b, Wdr90, Zbtb7b, Zfp324
